Set: CPC004 VCAP 6H-rs 39604 hydrochloride-10.0
Species: Homo sapiens
Database: Enrichr library LINCS L1000 Chem Pert
Set type: genes differentially expressed after treatment with a drug or compound
Resource: https://clue.io/

Up-regulated or higher (50):
ABL1, ACSF2, ACTB, AK2, AKIRIN2-AS1, AKR1C3, ANAPC5, ANXA11, AOX1, APOE, ARHGAP28, ATRAID, BATF, BLTP1, C6orf47, CA12, CACYBP, CASP6, CBFA2T2, CCDC144A, CCL18, CD163, CDC42EP1, CDC45, CHMP2B,
CHRDL1, CLCN7, CLPX, CLTA, DCPH1, DLGAP1, DSG2, DUSP7, EEF1D, ELMO2, EP400, F10, FEZ2, GMNN, GNB5, IDH2, ITSN1, LIMCH1, MAB21L1, MSH6, NAXD, NOTCH1, PLS1, PTPRF, TAX1BP1

Down-regulated or lower (24):
IARS2 NFIB FUBP1 TMEM97 IFNGR1 EFCAB14 ARPC5 IL27RA ZNF862 ARHGAP15 RIGI AURKA NR4A2 FCMR ANK2 PTMA BNC2 LGI1 RASA1 DPP6 GCAT HNRNPH2 BLOC1S1 DKK3
